human herpesvirus-8 (HHV-8)_human_pulmonary microvascular endothelial cells (HMVEC-L)_GDS3310_microbe:13
Homo sapiens, Enrichr library Microbe Perturbations from GEO

Study: GDS3310
Set type: genes differentially expressed after infection
Resource: http://www.ncbi.nlm.nih.gov/geo/

Up-regulated or higher (297):
ZNFX1, KITLG, RSAD2, CFAP95, LOC340340, ATP8B1, LAP3, DUSP5, ARHGAP24, SAMHD1, PFN2, PHACTR3, TRIM38, NFIL3, GPX8, IRF9, VWCE, IFITM1, CXCL16, SPATA18, CSRNP1, C19orf33, SPOCK1, ACTRT3, TLR3,
TNFSF18, CYTL1, LY75, IL18BP, LOC729970, UBE2L6, CXCL10, VMP1, HTN1, HELZ2, IFIT1, FDXR, IFI6, NLRC5, EHD3, EPHX4, RRM2B, CFI, HLX, SP110, FAM107A, RIGI, IFI27, CEMIP2, LOC100506748,
CBLN2, SLC25A28, IFIT2, IFI16, C17orf67, SLC38A6, LXN, OAS1, HDAC9, LIMCH1, SELE, KLHL6, NDN, SESN1, OASL, MAP3K7CL, MYO5A, TIGAR, TLR2, GREM1, P4HTM, FCN3, CMPK2, NFKBIZ, PLAT,
SERTAD4-AS1, ABRACL, DTX3L, GLDC, SLC46A3, PROS1, TACR2, GAS6-AS1, KCNJ2, APLN, ANGPTL2, OAS3, FRMD3, OSR1, TNFSF4, A2M, NRP2, NEAT1, SPRY4, PPM1K, HS3ST1, MALAT1, LGALS9, MAMDC2, ITGA2,
GGTLC3, COL15A1, GASK1B, SHC4, LOC729680, DUSP10, CTSS, OAS2, MAP2, GPC1, LY6E, NUAK1, GBP2, GIMAP2, ZNF366, ZNF117, TFEC, LOC101928304, STEAP1B, IFI44L, PMCH, IL3RA, TRIM22, RASGRP3, MX1,
DDX60, ATG4A, HOXB6, PTPRM, SLC18B1, MYD88, NAP1L2, PRRG1, TM4SF18, LYPD1, DIPK2B, PCDH12, RASGRF2, PNP, STC1, VAT1L, LINC02915, STK32B, FILIP1, TAP1, CTSF, PGF, NMT2, BCL6, C1orf54,
CXCR4, DEPP1, PSTPIP2, CD109, EP300-AS1, LOX, ITGA1, LOC100507328, ZBTB16, PSMB9, USP18, PODXL, SOCS3, LINC01013, PDE2A, LOC100507375, MPP4, CHST1, TRIM21, NME5, IRF2BPL, CARD16, PTPRR, IFIH1, CD55,
IRF7, LYVE1, ASB9, SAMD9L, TGFBR3, SCHIP1, PCDHGA4, STING1, BLOC1S2, CXCL5, FAM167B, FAS, IL6, HERC6, SESN2, NT5E, INKA1, BATF2, SULT1B1, PCDHB16, RNF213, DIAPH2, RGCC, CXCL11, PDE4D,
CXCL3, KCNN2, ETS2, SLC15A3, ZFP36, IFIT5, FLT1, PIK3R1, PLEKHF1, FNDC4, PDE7B, MT1M, LDOC1, GBP1, APOLD1, BST2, SULF2, MPZL2, SAMD9, FBXO6, IFI35, CALCRL, SHFL, PLCL1, LOC100289026,
MAN1A1, CES2, PSMB8, EIF2AK2, RCAN1, CALHM5, CASP4, RTP4, CA2, GRK5, CRYBG1, NOG, ISG15, H2BC12, HTN3, BMP2, RGS17, HSPA4L, HMOX1, SLFN5, CASP1, ITGA4, MARCHF4, HECW2, JAM3,
TBX15, PARP9, NR5A2, CCL14, CADM1, CCDC74B, CYFIP2, CLIC2, MDM2, PNPT1, HERC5, ATF3, RGS5, HOXB7, FREM3, UCHL1, MMP10, LOC100288985, TOB1, TM4SF1, CLEC14A, NID2, SECTM1, ESM1, RCAN2,
CSF2RB, BDKRB2, PCDH17, OGFRL1, PLCB1, EMCN, MX2, GBP3, SPRY1, EPSTI1, ANKRD20A9P, IFI44, CHCHD7, DISC1, PPP1R14A, SUGCT, CLDN14, SIPA1L2, GADD45A, MMP1, ANGPT2, IFIT3

Down-regulated or lower (303):
ABCA4 ACYP1 ADAMTS15 ADCY7 ADIRF ADRB1 AEBP1 AKR1C3 ALDH1A2 ANG ANKRD37 ANLN APPL2 ARHGAP42 ARL4A ASF1B ASPM ASTE1 B3GALT2 B3GALT4 BAMBI BASP1 BCL2L11 BEX1 BGLAP
BMX BST1 BUB1B C12orf57 C17orf58 CAMK4 CBX5 CCDC68 CCL20 CCNA1 CCNA2 CCNB1 CDC20 CDC25B CDC6 CDC7 CDCA5 CDCA8 CDKN1C CDKN3 CEACAM1 CELSR1 CENPA CENPE CEP55
CH25H CHAC2 CHD3 CKAP2L CLDN1 CLDN7 CLEC3B CLU COL1A2 COL8A1 COLEC12 CRLF1 CRYAB CSRP2 CTXN1 CX3CL1 CXADR CXXC5 CYBRD1 CYP4X1 CYTH3 DDIT4L DEPDC1 DEPDC1B DIAPH3
DSP DTL DTX4 E2F8 EEF1A2 EFEMP2 ELN EMILIN1 EMP3 ENOX1 EPHB2 EPHX1 ERRFI1 ESX1 EXOC6 FAM167A FBLN5 FBXO5 FEN1 FHOD3 FIRRM FOXC2 FST FSTL3 FUT8
G0S2 GABBR2 GABPB2 GBA2 GFRA1 GGT5 GHDC GJA4 GLRB GNA14 GSTM4 GUCY1A1 HAPLN1 HAPLN3 HERC2P3 HERC2P9 HEY1 HJURP HYAL1 ID2 ID2B IER3 IGFBP2 IGFBP5 IGFBP6
IL1R1 IRF6 IRS2 ITGB4 ITPR2 KCNIP1 KIF11 KIF14 KIF15 KIF18A KIF2C KIF4A KLF4 KLHL4 KRT18 KRT19 KRT81 LAMA5 LAMB3 LEPR LIMD2 LINC00622 LINGO1 LOC100288693 LOC100505712
LOC100505976 LOC100506691 LOC642846 LRCH2 LRP11 LSR LTBP4 LTC4S LYPD6 MAFB MAGED4B MALT1 MAOA MAPK13 MARS2 MBOAT1 MEGF6 MEST MIR100HG MKI67 MLPH MTARC2 MYBL2 MYL9 MYRIP
NALCN NCAPG2 NCAPH NCEH1 NDRG4 NEDD4 NEIL3 NEK2 NEXN NLRC3 NOS3 NR1H3 NR2F1 NRG3 NUF2 NUPR1 NXN OLFML3 OSBPL6 OTOF OTUD3 OVOS2P P2RX7 PBK PDGFC
PIMREG PIR PKHD1L1 PKMYT1 PLA1A PLA2G4A PLA2G5 PLEKHG4 PLK1 PLK4 PLPP2 PLTP POPDC3 PPARG PRC1 PRICKLE1 PRR15 PSRC1 PTGS2 PTTG1 RAB11FIP1 RAB3B RACGAP1 RAI2 RAMP3
RASA4B RASA4CP RBP1 RELN RFC5 RGS4 RHOF RIMS1 RLN2 RNASE4 ROBO3 RPL39L RRM2 RUMY4 RUNX1T1 S100A2 SACK1D SAPCD2 SCARA3 SCML1 SDC2 SEMA3A SEMA3C SEMA3D SEMA3G
SERPINB2 SERTM1 SESTD1 SFRP1 SHCBP1 SKA1 SLC26A2 SLC2A12 SLC30A3 SLC38A5 SLC40A1 SLC5A3 SLC6A6 STX11 SULT1A1 SULT1A4 SUV39H1 SYNGR3 SYT15 TACC3 TAGLN TEX30 TFPI TGFB2 TGFBI
THEM6 TIFA TINAGL1 TMEM100 TMEM120A TMEM88 TMOD1 TMTC2 TNFRSF11A TNFRSF11B TNFRSF1B TNFRSF21 TPD52 TPX2 TRIB2 TRIM16 TRIM6 TRPC6 TSPAN2 UBL7 USP31 VAV3 WRN YAP1 ZDHHC23
ZNF367 ZNF467 ZSWIM5
